Organism: Homo sapiens
Source: Enrichr library HDSigDB Human 2021
Set type: gene signatures collected for Huntington's disease research
Resource: https://www.hdinhd.org/

Genes (16):
- ACSL6 (acyl-CoA synthetase long chain family member 6)
- CAV2 (caveolin 2)
- EEF1D (eukaryotic translation elongation factor 1 delta)
- FHIP1B (FHF complex subunit HOOK interacting protein 1B)
- GABPB2 (GA binding protein transcription factor subunit beta 2)
- GINS1 (GINS complex subunit 1)
- IFITM1 (interferon induced transmembrane protein 1)
- IFITM2 (interferon induced transmembrane protein 2)
- IFITM3 (interferon induced transmembrane protein 3)
- KMT2B (lysine methyltransferase 2B)
- LTO1 (LTO1 maturation factor of ABCE1)
- NCOR2 (nuclear receptor corepressor 2)
- SENP2 (SUMO specific peptidase 2)
- SPA17 (sperm autoantigenic protein 17)
- THRAP3 (thyroid hormone receptor associated protein 3)
- TOR3A (torsin family 3 member A)

Gene set: Down-regulated Soluble Proteins In Cerebral Cortex Of 5 Wk R6/2 Mice PXD004973
